Set: EPHA2 knockdown 96h HT29
Species: Homo sapiens
Database: Enrichr library L1000 Kinase and GPCR Perturbations
Set type: genes differentially expressed after knockdown, knockout, mutation or overexpression of the named gene
Resource: https://clue.io/

Up-regulated or higher (300):
KRTAP1-1, PVT1, CCAR2, OPRL1, GIP, CPLX2, OR3A2, RRAGB, TEF, ZPR1P1, CHRNB1, BCL2L10, SOX1, SERGEF, MAPK11, CRYBA1, CNGB1, GPR135, RBMY2FP, PDZD7, OTOF, MYH15, AVP, ST3GAL5, CEP97,
KIDINS220, DTNB, MLN, ACTL7B, ASMT, FLJ13224, ATXN7L1, POU3F3, CDH20, CCIN, TBCE, MED25, XCR1, PTPN21, IMPG1, OR2H2, CNTN2, LILRA5, ACSBG2, SLC2A4, HGC6.3, SLC25A4, OTUD7B, KRT37, NFKBIL1,
PMAIP1, PCYT1B, DPYSL4, RNF208, TLE6, TULP2, MAPK4, CRHR1, KRT19P2, ROS1, H4C7, GLRA1, H2BC11, GCGR, MIP, FOXN3-AS2, HOXD12, PDX1, NKX6-1, GPT, PLSCR2, C22orf31, TSKS, HCRTR1, MTHFR,
FOXD3, ST8SIA2, CYLC2, KLHL35, HOXA10, AFF3, VSX1, GREB1L, UBQLN3, ZXDB, GP5, LRIT1, HLA-DOA, CDKN2A-AS1, PSPN, COLQ, HHAT, SLC18A3, VENTXP1, HNF4A, GNRH2, GIPR, TBCD, TRPC7, ZNF174,
OCLM, PSORS1C1, H2AC15, GRIN2C, LMF1, TBC1D22B, CFAP74, VSTM4, NOP14-AS1, APOE, MAG, THRA, MOS, HS6ST1, PAQR4, ELAC2, ABCA4, TDRKH, PRKACG, GLP1R, ANKS1B, B3GAT3, ZKSCAN5, LCT, JPT2,
UCP3, BPY2, TAAR3P, APBB2, ASIP, RXFP3, DLGAP1, RBBP9, DNMT3L, STMN3, CRYBB2, BRF1, E2F2, BPNT1, MSH6, WNT6, PPP2CB, DGCR6L, LBX1, PPY2P, FGF22, RBMXL2, GABRQ, CTAGE11P, GARRE1,
ZNF507, NFIX, KDM4D, ASB4, TREH, TRHR, MAPK8IP1, TMEM209, ZNRF4, KLK15, CBL, FOXE3, NMBR, SEPTIN4, TLX3, TTC22, MC2R, YY2, ADAMTS8, SOX14, KCNC4, AVPR1A, LY6G6E, ABHD8, KSR1,
CACNA1I, ATF7, ZIM2, CRYBA4, PIK3R4, SLC12A6, MCPH1, CHRD, AMELX, MTNAP1, CCR10, KIF25-AS1, SENP2, AZGP1P1, OR7E19P, FGF8, PPP1R2C, CDK5R1, NENF, ZNF839, SLC6A2, FCGR1A, LIM2, HABP4, ATP2B3,
DRD3, CDKL5, ZNF550, PYGO1, GSC2, LINC03124, RIPPLY3, MBL1P, FGF3, HTR5A, INTS3, RGR, PBOV1, DUX4L8, MEX3D, ZFTRAF1, CADM4, MYLK, ATPAF2, PRDM16, ADRB1, SUV39H2, OXT, RAD17, NECAP2,
MAP3K13, SYNGR4, PCDHB17P, SCNN1D, OR2F2, S100A5, CCDC40, MAP2K5, LOC100130331, AMELY, OR7A17, GSG1, DYRK3, TBX4, LLGL1, AMDHD2, EMX1, TEX28, OR10H2, AGRP, PACC1, GMEB1, PRM2, ID2B, GRK1,
H2AP, AMBN, GLOD4, SARDH, FOXD2, FN3K, IGHV5-78, MED31, LINC01558, ITGA9, S1PR2, AVPR2, CRHR2, RPA1, NEUROG3, TCEAL4, MED20, GRK4, GPR75, ZNF254, CRACDL, GPR25, PTCH2, PATZ1, HES2,
TACR3, HTR1D, FNDC8, IKZF4, PCBD1, ULK4, H2BC13, GNAT1, TSSK1B, PPP1R37, GRIN2D, CCDC134, DOCK5, NEUROD2, TRIM46, DNAJB12, RBM12B-AS1, NKAIN1, ZNF614, CHAF1A, SERPINA3, ZNF197, IKZF1, INPP5K, FSCN2

Down-regulated or lower (300):
ABCC9, ADAM19, ADAM22, ADGRG1, ADGRV1, AHI1, AKIRIN2-AS1, ALMS1, AMBP, ANKMY1, ANKRD34C, ARHGEF15, ASB1, ATG4B, ATXN2L, BAIAP2L2, BCS1L, BTBD18, C9ORF38, CABIN1, CACNA1C, CADM3, CAPN10, CARD10, CASP4,
CCNB2, CCNH, CDK13, CDKN2A, CEBPB, CEP152, CEP250, CEP41, CES1, CHD9, CHRNA6, CHTOP, CLDN14, CLSPN, COLEC10, CRYBG2, CT55, CTAGE1, CUL3, CUL4A, CXCR1, CYB561, CYLC1, CYP2U1, DAPP1,
DDR1-DT, DDX10, DDX42, DENND2D, DFFB, DGCR8, DHODH, DKC1, DLD, DNAJC11, DNPEP, DPY19L1P1, DRP2, DSCC1, DYM, ECH1, EGF, EIF4EBP1, ELK4, EPM2A, ESRRA, ETFB, EWSR1, EYA3, FABP5,
FAM106A, FAM186A, FAM193B, FAM224A, FER1L4, FETUB, FLJ11292, FLJ11710, FLJ20712, FLJ21369, FLJ42627, FNBP4, FRK, GABRG3, GALR1, GART, GCNT4, GNL3L, GNL3LP1, GPR21, GRM7, GUCY1A2, GUCY2F, H2AC16, H3C12,
H3C8, H4C2, H4C6, HJURP, HTR1E, IFNAR2, IL21, INPP5B, INVS, IPO7, JMJD6, KARS1, KCND3, KCNJ13, KCNJ14, KDM8, KIAA0894, KLRA1P, KLRC4, KRTAP2-4, KRTAP4-7, LAD1, LAMA4, LATS1, LBR,
LGALS4, LGI2, LGMN, LOC100134713, LOC100272228, LOC100507164, LOC100507619, LOC647070, LRRC37BP1, LRRFIP1, MADD, MAGEB1, MATN1, MBOAT7, MBTD1, MCM3AP, MCUR1, MECP2, MEF2D, METTL8, MFSD11, MIA2, MLEC, MLL4, MMP16,
MRE11, MRPL19, MRPL2, MRPS12, MRTFA, MTAP, MTHFD2, MTNR1A, MTRF1L, MYC, MYCBP, MYO9B, NAA10, NACA, NDUFA6, NDUFAF5, NFATC3, NIPAL2, NOL10, NOLC1, NOP16, NOS1, NPAT, NPHP1, NRF1,
NSD3, NSUN5P1, NUP188, NUP93, OGG1, OGT, OXA1L, PAXBP1, PCDH11Y, PCDHGA8, PCDHGC3, PDE7B, PHC3, PI15, PIK3C2B, PKNOX1, PODNL1, POLR3E, POMT2, PPP2R5A, PPP6R1, PPRC1, PRDM13, PREX2, PRG4,
PRKG1, PRPF31, PRSS53, PSME2, PURG, RACK1, RAP1GAP, RNF31, RNF32, RPE, RPGRIP1L, RPL10, RPL12, RPL18, RPL3, RPL30, RPL32, RPL35A, RPL39, RPL41, RPL5, RPLP0, RPP38, RPS10, RPS14,
RPS18, RPS23, RPS24, RPS27, RPS29, RPS2P45, RPS3, RPS3A, RUSF1, RUVBL1, RXYLT1, SCGB1D2, SCIN, SCLY, SCN10A, SCN7A, SDC1, SDHD, SEMA6D, SH3BP2, SLC15A1, SLC17A2, SLC25A13, SLC35B1, SLC75A1,
SLC9A8, SMIM14, SNHG3, SNRNP200, SNRNP70, SNX13, SNX27, SPR, SRC, SRCAP, STK25, STRN4, STUB1, SUPT6H, SUZ12P1, TAP2, TAS2R8, TBC1D29P, TBC1D2B, TBP, TEX13A, TEX41, TFAP4, THAP7, TIMM8A,
TIMP1, TMCO6, TMEM212, TMEM260, TMEM97, TRMT44, TTC21B, TTI1, TXLNA, UNC93A, URB1, USP34, VAV2, VDAC1, VPS13D, WDR59, WSCD2, YIF1B, ZC3H7B, ZKSCAN8, ZNF235, ZNF280B, ZNF695, ZNF74, ZXDC
